ANKLE1
Homo sapiens, Harmonizome dataset CM4AI KOLF21J CRISPRi Gene Perturbation Atlas

ankyrin repeat and LEM domain containing 1.  (NCBI Entrez Gene Database, 126549)

Set type: gene perturbation
Association: gene-gene perturbation associations by differential expression of gene A following perturbation of gene B
Measurement: gene expression by RNA-seq

Increased expression (218):
SMIM38, ISM2, RNASEL, PTGIR, TMEM275, SLC5A4, SPDEF, UCP3, AOC3, SHISA8, TMEM225B, BSX, VIT, GALNTL5, GABRR1, EPCIP, WNT3, TBX22, SRL, SERTM2, GUCY2F, CABP4, PPBP, PGAM4, MUC6,
IGFL4, FAM167A, XAF1, CEMP1, NKAPL, ZACN, GJA9, FAM3D, CELA3A, PCDHB7, SPRR1B, THRSP, CXCL2, HAS1, TNS4, CELA1, COPZ2, MISP, PECAM1, GPR21, HORMAD1, CNTNAP4, UPB1, TINCR, FLI1,
UCP1, APOA2, DMRTC1B, RHO, COXFA4L2, FYB1, SULT1B1, ARX, GBP2, UNC93A, PROP1, LTB4R2, CCER2, G6PC1, CATSPERZ, CBY2, FAM90A11, CIMAP1A, LRRC8C-DT, OR52P1, EZHIP, CPHXL, TERB2, H2BW1, SPRR2F,
FOXN4, TMPRSS4, LECT2, SLAMF1, RNF113B, PGC, ZIC4, LRIT3, GOLGA6L2, MAGEB1, NR0B1, PGLYRP3, CLEC17A, ACSL5, MYPN, ZNF705B, C15orf62, BEST3, GDF9, FRK, PABPC1L2A, FOXD1, MC5R, SHOX2, HAMP,
MRLN, OR6P1, CXCR6, TDRD10, MAB21L2, TRIM50, ARHGAP20, CCL25, FNDC9, ALOX15B, PRAM1, RUFY4, FCN3, OR8H1, KRT14, PCDHGB5, SPZ1, RANBP3L, CGB7, SCNN1D, GFRAL, PRH2, PNLIP, C1orf105, IL27,
LRRN4, SLC36A2, TG, ITGB2, VSTM1, ZP1, TMEM139, AGXT2, MUC13, MUC16, TAT, CHI3L2, IGF2, LY6G6C, TGM4, ALDH8A1, CYP3A43, CRYAA, PADI1, GPR78, CHRDL2, LOXL4, CYP4B1, MS4A4A, GALP,
ICAM2, TDO2, MT1B, ATOH7, CPLX1, THSD1, CD84, LRRC74B, JCHAIN, OPRD1, NECTIN2, SYNDIG1, CHMP1B, ZBBX, SMIM36, KLHL35, SLC5A10, SEMA3F, TPCN1, EXOC3L1, PDS5B, UAP1L1, ICAM5, MYH2, ZNF233,
IL18R1, CNDP1, LYST, RASD1, TNN, SEPTIN3, SUSD3, ENTPD5, UHRF2, NAIP, PARD3, ALDH18A1, PLRG1, PSORS1C2, SERPINB2, EIF4B, CAMKV, ATF7IP2, DZIP1L, SDHB, CACNA1G, MAP7D2, CAPN13, ADAMTS18, MTMR8,
FGD1, TBC1D10B, SKI, SNX14, WDR53, DOCK1, TNFSF11, IKBIP, UBE3D, ACOT6, CCDC174, ARHGAP35, APCDD1L, RBM25, ERBB2, ODAD4, DUSP4, MMD

Decreased expression (125):
CLC, SHC2, IRF7, ZC3H12A, SPATA2L, CDC42EP5, GOLGA6L10, CYP26A1, RTP1, CRYGN, TMEM184A, SPMIP8, FXYD2, PITX3, PITX2, SDSL, PLGLB2, ACSM1, NCCRP1, LRRC63, MEIKIN, LOC124903233, TMEM272, IRF4, FAM153A,
GJA4, COLEC10, PON1, OPRL1, TNFSF13, F7, FAM229A, PRRT1B, KCNA5, SLC11A1, ARG1, CLEC4C, FAIM2, FAM209B, SLCO2B1, HCK, RUMY3, SPEF1, CRYBB3, FCER1G, HHIPL1, FBLN5, UBQLN1, PSMD4, GALNS,
GXYLT2, ZNF582, EMILIN3, PAFAH1B3, UTF1, PCNX1, CR1L, MMP26, DDX47, FRRS1L, EIF3B, SNRPE, PPM1E, ATG4C, TRIM25, OPTN, NOXRED1, KRTDAP, RUNDC3A, CEND1, FLNC, SLAIN1, AKAP1, NDUFS5, CCAR2,
TTC6, ZNF521, EP400, LEPROTL1, TMEM200A, SVEP1, TAPBPL, IFI6, H4C2, WDR93, TMEM102, NUP210L, MANF, EHD3, RBM38, POLD1, SOX21, ZNF84, PRB3, KCTD21, TRIL, GLUL, STK26, KIFAP3, CDKN2AIP,
VPS28, ISYNA1, HCFC1, MANBA, BST1, RP2, TMEM43, GAPDH, SLC35G1, PREX1, MRPL27, IKZF3, PITHD1, BAG1, HDDC2, TSR1, CD83, FBXO2, SPRY4, TDRD7, TAF2, DLEC1, LTB4R, SQSTM1, ZNF385C
